Organism: Homo sapiens
Source: Enrichr library LINCS L1000 Chem Pert
Set type: genes differentially expressed after treatment with a drug or compound
Resource: https://clue.io/

Up-regulated or higher (83):
ECM2, PTPRC, LYZ, TRA2A, PLVAP, A2M, BHLHE41, SELENOP, SPON2, MAOA, DLK1, MXRA5, FGF13, CKLF, HLA-DQA1, BLNK, TMSB15A, ACKR3, IGFBP3, CSTA, S100A8, ATF3, PTGS1, NHERF1, ATP2C1,
PDE1A, FRZB, RARRES2, ALDH5A1, CXCL5, SCGB1A1, MT1M, TPGS2, SERPINF1, CHAC1, ITM2C, PERP, TMT1A, TYROBP, IGHM, DDR2, HERPUD1, CD3D, GPNMB, GPM6B, RAPGEF5, PECAM1, CYP2J2, CXCL13, CLEC7A,
HLA-DQB1, ZNF423, SELENBP1, PTGDS, IL1R1, LITAF, ADH1B, TF, RGS5, GUCY1A1, HCAR3, LTBP1, AAMDC, HMGN5, MT1F, RCBTB2, MMP1, PEG3, DHRS2, SERPING1, VWF, COL4A5, SPARCL1, CFH, ITM2A,
GHR, MEF2C, G0S2, SULF1, GUCY1B1, WNT5A, KCNJ2, RBP1

Down-regulated or lower (47):
- TXLNA (taxilin alpha)
- USP7 (ubiquitin specific peptidase 7)
- VCAN (versican)
- UGCG (UDP-glucose ceramide glucosyltransferase)
- SLC16A3 (solute carrier family 16 member 3)
- DNAJB1 (DnaJ heat shock protein family (Hsp40) member B1)
- AURKA (aurora kinase A)
- GCH1 (GTP cyclohydrolase 1)
- NOTCH2 (notch receptor 2)
- ATP1A1 (ATPase Na+/K+ transporting subunit alpha 1)
- PHLDA1 (pleckstrin homology like domain family A member 1)
- TCN1 (transcobalamin 1)
- IER3 (immediate early response 3)
- TIMM9 (translocase of inner mitochondrial membrane 9)
- LASP1 (LIM and SH3 protein 1)
- NFKBIA (NFKB inhibitor alpha)
- CYP1B1 (cytochrome P450 family 1 subfamily B member 1)
- PTX3 (pentraxin 3)
- DNMBP (dynamin binding protein)
- TUBB3 (tubulin beta 3 class III)
- CDC25B (cell division cycle 25B)
- CEACAM5 (CEA cell adhesion molecule 5)
- PCNA (proliferating cell nuclear antigen)
- VAPA (VAMP associated protein A)
- CCNA2 (cyclin A2)
- USP22 (ubiquitin specific peptidase 22)
- G3BP1 (G3BP stress granule assembly factor 1)
- SPP1 (secreted phosphoprotein 1)
- PSMB8 (proteasome 20S subunit beta 8)
- CLTC (clathrin heavy chain)
- SNRNP40 (small nuclear ribonucleoprotein U5 subunit 40)
- FOSL1 (FOS like 1, AP-1 transcription factor subunit)
- TRAM2 (translocation associated membrane protein 2)
- CDC20 (cell division cycle 20)
- XPO1 (exportin 1)
- TMEM97 (transmembrane protein 97)
- LBR (lamin B receptor)
- LMNB1 (lamin B1)
- YWHAE (tyrosine 3-monooxygenase/tryptophan 5-monooxygenase activation protein epsilon)
- FZD7 (frizzled class receptor 7)
- TIPARP (TCDD inducible poly(ADP-ribose) polymerase)
- PLAC8 (placenta associated 8)
- HSPA8 (heat shock protein family A (Hsp70) member 8)
- PNP (purine nucleoside phosphorylase)
- UBE2S (ubiquitin conjugating enzyme E2 S)
- MTCL1 (microtubule crosslinking factor 1)
- MCM3 (minichromosome maintenance complex component 3)

Gene list: LJP006 MDAMB231 24H-A443654-10
